Organism: Homo sapiens
Source: Harmonizome dataset LINCS L1000 CMAP Chemical Perturbation Consensus Signatures
Set type: small molecule perturbation
Association: gene-small molecule associations by differential expression of gene following small molecule perturbation
Measurement: gene expression by L1000 assay

Increased expression (237):
CIRBP, MRPL12, RAB31, NME1, MAGEB2, CBX8, ARF5, PPP4C, GPS1, CXCL3, ABCB8, ARPC1B, TWF2, NCAPH2, SPHK1, BIRC5, HSPBP1, G0S2, LINC00652, ERCC1, RALY, TPD52L2, AUP1, BICDL1, FAM76A,
GNAI2, ATP4A, TRMU, KIF25, SPI1, ARL6IP4, H1-10, EMC9, DUSP21, LZTFL1, YIPF2, CDC34, ARPC4, HGS, S100A13, KRT33A, UBE2S, POLD1, DCXR, POLD2, RHOB, PCYT2, SLC25A10, SURF1, FPGS,
ZNHIT1, PXMP2, ABHD17A, SIRT6, NELFB, ELP5, SPEG, SNX17, AAMP, TSPAN4, ETFB, FAM90A1, USF2, LYL1, PRDM8, ACTG2, MT3, PPP2R1A, PRMT1, FRS3, NMU, WTAP, CENPX, SLC2A8, CXCL5,
TAGLN3, BET1L, OGDH, TUBA1A, LIPF, KLHDC3, H2AC18, UBXN6, CERS6, CCL21, CGREF1, ULBP1, PRDM12, SGTA, PSMD13, NRBP1, TMCO1, EIF4EBP1, POLE, UBE2M, GFUS, ABHD10, GPX4, NAP1L4, PTPRH,
SERPINA3, ADRA2B, C1orf159, ISOC2, SNRPN, NDUFB11, MARCKSL1, ASPSCR1, MLX, RECQL4, ST3GAL4, BSG, DGKZ, UGCG, HNRNPL, TMEM106C, GSK3A, CENPA, EXOSC9, RAC3, GLB1, NDRG2, RUSF1, GFER, CIB2,
DSN1, FZR1, U2AF1, RWDD2B, GAGE1, MYBL2, VAX2, MXD3, GPR18, PROX1, UCKL1, ATAD3A, CADM3, PHEX, GRM1, MASP1, DNAJC4, CCDC85B, UBE2I, WDR25, CD68, SLC39A1, SLC25A11, AGBL5, YBX2,
CNTFR, POLR2I, CCDC88A, REX1BD, PTPA, CBLIF, PKMYT1, GLB1L, MYT1, BAALC, SPTB, H2AC13, TFAP2B, SOSTDC1, BCL7C, NDUFA9, LMAN2, BMERB1, TUBB4A, IL1B, NTSR1, CADM4, MZT2A, TBC1D29P, GRB2,
CLDN7, GRM4, IFNAR1, WDR70, HEMK1, POLR2E, RPS6KA4, S100A14, PARL, GRTP1, PLEKHO1, COPE, CDK5, APMAP, NDUFB7, CACNA2D1, H1-0, GABRA1, MBD3, PPP1R2C, MPG, TAS2R13, TRIM31, EYA4, EFNA2,
MUC6, ARFGAP3, FAABTP, RNF7, PHF7, GUK1, CST8, PDCD1, DES, CHMP1A, UQCRC1, CLDN5, RBM42, STMN1, EDN2, SERTAD3, KDELR1, SCAND1, KRT31, ARHGEF1, NDUFC1, HIRIP3, NXPH3, AKAP12, PPP1CA,
SDHC, MIR124-1HG, CA5BP1, TIPRL, U2AF2, SIVA1, QSOX1, SMARCD2, TUFM, ELSPBP1, APOC2, MRPL2

Decreased expression (259):
USP6NL, SRPK1, USP25, IQGAP1, RPS23, PALMD, ZFC3H1, ANKS1A, DOCK2, ATXN7, XPOT, ECPAS, HSPA12A, PITRM1, ATP2A2, MTM1, PPT2, ASXL2, UPF3B, SSH1, MYH10, DNAJC16, TRIM22, ACAD8, SECISBP2,
RPS10, AUTS2, UPF2, RPL41, ARID3A, AGTPBP1, PAIP2B, WDR59, IL13RA1, LARGE1, CDC42BPA, RTF1, ZFYVE26, AQR, PEX1, LONP2, CDK2, STAT1, MAN2A1, FAM193A, RPL21, RPS18, TRIM32, TRAPPC10, RNF111,
ARFGEF1, ACLY, RAP2B, RAPGEF2, PIGG, PDIA5, FNBP1, FSCN1, EDRF1, AIFM1, RBM34, SEC63, STXBP6, ERC1, WWC3, DDX5, PHKB, PDZD8, RPL7A, SKAP1, EPRS1, MYOF, APC, DDX42, ATF7IP2,
TUBGCP4, TJP2, FHOD3, SOS1, DUSP7, SMARCC2, RPL27A, WNK1, ATXN1, SEC14L5, OR7A10, SPG11, SKIC3, RHBDF1, RARS1, EHBP1, ZC3HAV1, SNTB2, STK38L, SLC16A5, SLC9A7, AP3B1, LRP8, ATXN2, SYNJ2,
PLCE1, MIEF1, KLKB1, CLIC5, MTOR, FNBP4, PURA, AVIL, PIK3R4, ZNF217, PRDM4, TAP2, MCCC2, IQCB1, RPS24, GNRH1, PIP4K2A, ADAR, XPO7, ROR1, TCERG1, SH3BP4, YIF1B, EML1, POLR3E,
ADNP, RBM6, BICD2, SGMS1, SNX27, NKTR, CPSF6, ALG13, IMPG1, PLAG1, ELP1, SRPRA, CRHBP, TECPR2, TTC17, MYO1D, FOLH1B, RREB1, ALDH18A1, ZNHIT6, PITPNA, RSF1, FOXO1, VPS54, JPT2,
CREBBP, GLS2, RBM19, EFNA1, TADA2A, YTHDC2, ZNF609, KIF13B, SLC35E1, MINDY3, SETD6, SUOX, RPL23A, DDX17, CCNG1, ZSCAN32, PPM1B, RFX5, MON2, DYRK2, SLC26A2, PSMD7, RPL31, FAF2, BRD7,
BTN3A2, TNFAIP1, GNAQ, RPL9, FAM174B, HIVEP1, DDX10, AFF1, SH3BP5, COBLL1, SEC31A, STX6, HSD17B4, RUFY1, CDH1, SIK2, BPTF, GFRA3, RNF44, RPS6KC1, REC8, DTX4, GAL3ST4, MDN1, GPATCH8,
GYG2, NCAPD3, AVEN, RRP1B, AASS, PKP4, C2orf68, SLC35D1, MAN2A2, ST6GAL1, EHD3, ANKS1B, STX17, PSME3IP1, BTG2-DT, PRKCQ, GRB10, RNF4, SAP30L-AS1, CST4, LRPAP1, ELF4, NLRP1, RPS6KA3, OPRK1,
LRAT, ZNF141, MAPK14, ZNF106, SEC14L1, RAB3GAP2, PARP4, TAP1, EXOC2, PPP2CA, PROSER1, UBE2G1, GALNT10, XPC, TRIP12, TRAM2, ADAM23, DPP4, MECOM, SCRN1, MACF1, CNDP2, AARS1, ATRX, OR12D2,
ALDH7A1, ADGRL2, RWDD3, PPP2R2A, HERC3, HSP90AB1, ACOT13, TFCP2, MAP2K4

Gene list: BRD-K84048601
